CPC003 HCC515 24H-hexylcaine hydrochloride-10.0
Homo sapiens, Enrichr library LINCS L1000 Chem Pert

Set type: genes differentially expressed after treatment with a drug or compound
Resource: https://clue.io/

Up-regulated or higher (79):
PAIP1 TAPBPL KCNK5 AP1S1 ALOX5AP ANK2 DICER1 CACNB1 PRY RETREG2 GCLC P2RY2 ZNF33B CRTAP SERPINA6 MSX1 COIL ARID4B COX7A2 NSDHL MAPK1IP1L LMO4 FAM234B XK PLIN3
RBCK1 OTUB1 HTR1B APEH IDH3A CDC14B TGFBR2 INTS9 CHCHD7 KAT7 KPNB1 P2RY14 TMEM161A TXNRD1 COL4A3 DYNC1LI2 ATP6V0C SYT11 ABHD6 PDLIM4 KAT8 APMAP AOX1 POU4F2 ACTL7B
ZNF365 COPS7B NRF1 KARS1 ST6GAL1 ATN1 PRPF18 ATG3 PMS2P5 EI24 NPRL3 ENPP1 LGALS8 UBR7 RENBP MYO1F KHDRBS3 MAP3K7 CD163 HTT AP1S2 RAD50 ORC1 APOF ARPC4
C2CD5 CCL17 IGHM NFE2L1

Down-regulated or lower (38):
- ACO2 (aconitase 2)
- ACSL5 (acyl-CoA synthetase long chain family member 5)
- AP1M2 (adaptor related protein complex 1 subunit mu 2)
- ARFRP1 (ARF related protein 1)
- ASF1A (anti-silencing function 1A histone chaperone)
- ATP2C1 (ATPase secretory pathway Ca2+ transporting 1)
- BABAM2 (BRISC and BRCA1 A complex member 2)
- BCL7A (BAF chromatin remodeling complex subunit BCL7A)
- BRAP (BRCA1 associated protein)
- CDK10 (cyclin dependent kinase 10)
- CEP83 (centrosomal protein 83)
- CLDN7 (claudin 7)
- CREBBP (CREB binding lysine acetyltransferase)
- CYP2A6 (cytochrome P450 family 2 subfamily A member 6)
- CYP3A7 (cytochrome P450 family 3 subfamily A member 7)
- ECEL1 (endothelin converting enzyme like 1)
- ETHE1 (ETHE1 persulfide dioxygenase)
- FAM120A (family with sequence similarity 120 member A)
- FUT9 (fucosyltransferase 9)
- GREM2 (gremlin 2, DAN family BMP antagonist)
- ICAM1 (intercellular adhesion molecule 1)
- IGFBP3 (insulin like growth factor binding protein 3)
- KIF18B (kinesin family member 18B)
- MBNL1 (muscleblind like splicing regulator 1)
- NFX1 (nuclear transcription factor, X-box binding 1)
- NTRK2 (neurotrophic receptor tyrosine kinase 2)
- NXT1 (nuclear transport factor 2 like export factor 1)
- PLXDC1 (plexin domain containing 1)
- PLXNA1 (plexin A1)
- RFNG (RFNG O-fucosylpeptide 3-beta-N-acetylglucosaminyltransferase)
- RNH1 (ribonuclease/angiogenin inhibitor 1)
- SLC22A1 (solute carrier family 22 member 1)
- SLC38A7 (solute carrier family 38 member 7)
- SLC3A2 (solute carrier family 3 member 2)
- TNFRSF4 (TNF receptor superfamily member 4)
- ZNF821 (zinc finger protein 821)
- ZNF83 (zinc finger protein 83)
- ZNF862 (zinc finger protein 862)
